Mitoxantrone (dihydrochloride)_Panc 03.27
Homo sapiens, Harmonizome dataset Tahoe Therapeutics Tahoe 100M Perturbation Atlas

Mitoxantrone (dihydrochloride) perturbation in Panc 03.27 cell line (Tahoe Therapeutics)

Set type: drug perturbation
Association: gene-drug perturbation associations by differential expression of gene following drug perturbation
Measurement: gene expression by RNA-seq

Increased expression (100):
- INTS6 (integrator complex subunit 6)
- HIVEP2 (HIVEP zinc finger 2)
- ZSWIM6 (zinc finger SWIM-type containing 6)
- RIMKLB (ribosomal modification protein rimK like family member B)
- TJP1 (tight junction protein 1)
- NAV2 (neuron navigator 2)
- ABTB2 (ankyrin repeat and BTB domain containing 2)
- SMAD3 (SMAD family member 3)
- LMO7 (LIM domain 7)
- BCAR3 (BCAR3 adaptor protein, NSP family member)
- HSP90AA1 (heat shock protein 90 alpha family class A member 1)
- NEDD4L (NEDD4 like E3 ubiquitin protein ligase)
- SIPA1L1 (signal induced proliferation associated 1 like 1)
- TSC22D2 (TSC22 domain family member 2)
- TBC1D8 (TBC1 domain family member 8)
- PABPC1 (poly(A) binding protein cytoplasmic 1)
- LOC102724023 (glutamine amidotransferase class 1 domain containing 3B)
- ANKRD33B (ankyrin repeat domain 33B)
- GBE1 (1,4-alpha-glucan branching enzyme 1)
- ARHGAP26 (Rho GTPase activating protein 26)
- PHLDB2 (pleckstrin homology like domain family B member 2)
- TRA2A (transformer 2 alpha homolog)
- AREG (amphiregulin)
- AKAP13 (A-kinase anchoring protein 13)
- APLP2 (amyloid beta precursor like protein 2)
- CTNNB1 (catenin beta 1)
- HUWE1 (HECT, UBA and WWE domain containing E3 ubiquitin protein ligase 1)
- BIRC3 (baculoviral IAP repeat containing 3)
- PCLO (piccolo presynaptic cytomatrix protein)
- FNDC3B (fibronectin type III domain containing 3B)
- HNRNPC (heterogeneous nuclear ribonucleoprotein C)
- CCNL1 (cyclin L1)
- NFKB1 (nuclear factor kappa B subunit 1)
- MAP4K4 (mitogen-activated protein kinase kinase kinase kinase 4)
- ADAMTS9 (ADAM metallopeptidase with thrombospondin type 1 motif 9)
- PPARD (peroxisome proliferator activated receptor delta)
- SEPTIN9 (septin 9)
- VPS13B (vacuolar protein sorting 13 homolog B)
- SDC4 (syndecan 4)
- NR3C1 (nuclear receptor subfamily 3 group C member 1)
- DSPP (dentin sialophosphoprotein)
- ATP1B3 (ATPase Na+/K+ transporting subunit beta 3)
- TRIO (trio Rho guanine nucleotide exchange factor)
- SGMS2 (sphingomyelin synthase 2)
- CTNNA1 (catenin alpha 1)
- FHIP1A (FHF complex subunit HOOK interacting protein 1A)
- DIAPH1 (diaphanous related formin 1)
- IRS2 (insulin receptor substrate 2)
- BRD2 (bromodomain containing 2)
- SMOC1 (SPARC related modular calcium binding 1)
- GOLGA4 (golgin A4)
- CTBP2 (C-terminal binding protein 2)
- FMNL2 (formin like 2)
- CRIM1 (cysteine rich transmembrane BMP regulator 1)
- NABP1 (nucleic acid binding protein 1)
- HNRNPH1 (heterogeneous nuclear ribonucleoprotein H1)
- OXSR1 (oxidative stress responsive kinase 1)
- SPAG9 (sperm associated antigen 9)
- CENPF (centromere protein F)
- ELL2 (elongation factor for RNA polymerase II 2)
- HNRNPA1 (heterogeneous nuclear ribonucleoprotein A1)
- ZBTB38 (zinc finger and BTB domain containing 38)
- SLC38A2 (solute carrier family 38 member 2)
- DCBLD2 (discoidin, CUB and LCCL domain containing 2)
- MAST4 (microtubule associated serine/threonine kinase family member 4)
- ARIH1 (ariadne RBR E3 ubiquitin protein ligase 1)
- CD55 (CD55 molecule (Cromer blood group))
- TEAD1 (TEA domain transcription factor 1)
- MYH9 (myosin heavy chain 9)
- MYO6 (myosin VI)
- NCEH1 (neutral cholesterol ester hydrolase 1)
- IMMP2L (inner mitochondrial membrane peptidase subunit 2)
- TOP2A (DNA topoisomerase II alpha)
- ECT2 (epithelial cell transforming 2)
- IFRD1 (interferon related developmental regulator 1)
- SIK3 (SIK family kinase 3)
- MYO5B (myosin VB)
- ELOVL5 (ELOVL fatty acid elongase 5)
- SHB (SH2 domain containing adaptor protein B)
- TBC1D5 (TBC1 domain family member 5)
- DSCAM (DS cell adhesion molecule)
- CEMIP2 (cell migration inducing hyaluronidase 2)
- PELI1 (pellino E3 ubiquitin protein ligase 1)
- FAM3C (FAM3 metabolism regulating signaling molecule C)
- SAMD4A (sterile alpha motif domain containing 4A)
- TIPARP (TCDD inducible poly(ADP-ribose) polymerase)
- KMT2E (lysine methyltransferase 2E (inactive))
- EPB41L5 (erythrocyte membrane protein band 4.1 like 5)
- TRA2B (transformer 2 beta homolog)
- RASA2 (RAS p21 protein activator 2)
- PIK3R3 (phosphoinositide-3-kinase regulatory subunit 3)
- NR4A3 (nuclear receptor subfamily 4 group A member 3)
- LUC7L3 (LUC7 like 3 pre-mRNA splicing factor)
- HNRNPA2B1 (heterogeneous nuclear ribonucleoprotein A2/B1)
- SMYD3 (SET and MYND domain containing 3)
- RB1 (RB transcriptional corepressor 1)
- VMP1 (vacuole membrane protein 1)
- ANO6 (anoctamin 6)
- USP9X (ubiquitin specific peptidase 9 X-linked)
- SMC4 (structural maintenance of chromosomes 4)

Decreased expression (100):
FN1, IGFBP3, PARP14, HLA-B, AHNAK, TPM4, TMSB4X, GAPDH, EMP1, F3, MAML2, PTMA, YWHAZ, ACTG1, TMSB10, CD2AP, DSG2, FTH1, RPS6, H1-0, HLA-E, MUC4, HLA-A, PLAT, RPL19,
KRT7, RACK1, RPL23, HSPA5, HLA-C, TPT1, RPS19, ITGA2, RPLP1, LAMC2, B2M, ARHGAP5, PLEKHA5, SOX4, SULF2, CANX, INPP4B, MX1, OSMR, S100A6, RPL37A, SYT14, RNF213, IFI27, EIF1,
RPL12, PLSCR1, RPL37, LOC112694756, TMEM123, RPS12, IFITM1, SORBS2, HMGA1, PGK1, ANKRD10, MUC16, KPNB1, ASS1, RPS29, DDX60, RPL8, RPL30, RPS17, INHBA, ANXA2, RPS27, BMPR2, SVIL, RPS15,
IFIT3, MYL12A, ACTN4, LDHA, ARPC2, FUT8, RPS3, STAT1, ADGRF1, RPL34, IL1RAP, RPS24, WARS1, NT5C2, NPEPPS, RPS13, RPS14, STS, RPL10A, PARP4, NRP1, RPS23, TNFSF10, RPL31, ZMYND8
